Organism: Homo sapiens
Source: Enrichr library LINCS L1000 Chem Pert Consensus Sigs
Set type: genes differentially expressed after treatment with a drug or compound
Resource: https://maayanlab.cloud/sigcom-lincs/#/Download

Up-regulated or higher (247):
CRABP2 DNAJB9 TCEAL9 CD2 SLC7A7 LIPG CD48 CXCL1 HSPD1 ANXA6 GPR37 FXR1 LRRFIP1 NDN TARBP1 RNF167 TMEM268 GGH PALMD FBXL12 CAPN3 SMAD1 PTGER4 LMO4 EIF4B
ALDH1A2 SULT1E1 POU2AF1 PDE4B PF4 TCN1 RAD23B PUF60 CIAO3 FOXC1 OARD1 IQGAP2 KLK6 IFI44L PLSCR4 CXCL8 ME2 C1R FCN1 SH3BGRL FABP7 CXCL3 TOX EIF3E GLUL
E2F2 HSP90B1 DNAJA3 MAFB DRC9 HDAC6 CD79A NUDT21 EFEMP1 OXA1L SELL DCUN1D4 PNMA2 PPP1R16B NSA2 IGFBP2 DPYD MMRN1 CLDND1 SUCLG2 CXCL2 VCAN LMO2 CYP1A1 CCNG1
COL3A1 FKBP4 TDO2 ALCAM PPBP USP18 ADAM19 GABRP SCG2 IFI16 PDE4DIP TUBB2A LRIG1 PLOD2 MSL1 PLCG1 APEX1 TRIB2 RCAN1 ESD ZNF395 CRYL1 NMI PRKCQ GAS1
GYPC EDEM1 PAPSS1 SPARCL1 PAICS ACAP1 HPGD PLG SLC1A1 HSP90AA1 PLPP3 GATM KNG1 RCN1 PSIP1 HLA-DRB1 ABLIM1 UBE2J1 SLC16A1 MRPS16 JCHAIN CDH2 CANX SLC2A5 PRDX3
MAST3 MZB1 HSPH1 TBC1D9B NDUFA7 TKT FDPS PRUNE2 VTCN1 LRBA CLCN3 TCL1A BIN1 HMGCS2 ECI2 CHL1 GSTO1 FABP1 LST1 MSMO1 ADD3 TNIK LY6H ANO1 TNC
CCNB1IP1 AK4 BBOX1 MAL HERPUD1 LTF SCD ALDOB S100A7 KLHL2 AZIN1 EXTL2 KYAT3 ADAM12 APLP1 AGPS WASHC4 CD14 RCBTB2 CD27 HNMT PGAM1 AMDHD2 EDNRB XPNPEP2
EFNB2 HLA-DRA BCAT1 ZNF24 SMC2 CD59 CLIC4 ATP5MC3 SERPINB3 ENPP2 PDZK1IP1 ENO2 EPHX2 HIBCH IMPDH2 NAB1 FAM171A1 CYP1B1 LGALS2 TNFSF10 F13A1 ELOVL5 SYT11 ACP6 AQP9
ZC3H13 BPHL S100A9 ACTN1 NUCKS1 PLBD1 ZNF266 PLAT UQCRQ DAXX PENK CXCL12 PSAT1 PURA MECOM SLC1A3 FABP6 HLA-DOB ACSF2 RARRES1 PCDH9 UCHL1 DPYSL2 UPB1 FKBP11
MMP12 CAST GRIA2 PI3 F12 IFI44 MARCKS HEPH SYK PLP1 HSD17B4 GBP1 PCK2 RGS4 COX7B FGF1 HMGCS1 CAMLG SORBS2 NUSAP1 CH25H UBL5

Down-regulated or lower (247):
ABCG1, ABHD18, ACOT9, ADARB1, ADCY9, ADGRF5, ADIRF, ADRM1, AK1, AKR1C1, AKR1C2, ALPK1, AMIGO2, ANOS1, ANXA4, APLP2, AQP1, ARHGAP29, ASS1, ATP8B1, AXL, BAD, BCAM, BCAP31, BIRC2,
BMP2, BSG, CACNA2D2, CADM1, CAMSAP2, CARD10, CCN1, CCNG2, CD55, CD9, CDC20, CDH1, CGA, CHIC2, CITED2, CLEC3B, CNIH4, CNPY3, COL6A1, COMP, COQ8A, COTL1, CPB1, CPE, CRYAB,
CRYBG1, CSTA, CTSA, CX3CR1, CXCL14, CYBA, DDX39A, DEGS1, DHRS2, DIP2A, DLC1, DLK1, DNAJC12, DUSP11, EFHD2, EFNA1, EIF1AY, ENPP1, EPCAM, EPS8, EXPH5, FBN2, FBXW12, FERMT1, FEZ1,
FHL1, FLRT3, FN1, FOXJ3, FRY, FST, GDF15, GNG11, GPX3, GSTM3, GSTT1, HAUS2, HAUS3, HLA-C, HOMER2, HOMER3, HOXC10, HPCAL1, HSPB8, ID1, IKZF1, IL1R1, IMPA2, INPP5A, IPO13,
ITGA3, ITPR3, JAG1, KCNJ16, KDM5D, KIAA0930, KRT18, KRT19, KRT8, LAMA5, LAMB3, LAMC2, LDOC1, LPL, LRP8, LRRC37A3, LYPD3, LYZ, MAB21L1, MAOA, MAP7, MEST, MICALL2, MMP2, MT1E,
MT1F, MT1G, MT1H, MT1HL1, MT1M, MT1X, MT2A, MYBL1, MYO1F, NBEA, NEFH, NID2, NKX2-1, NNMT, NOTCH1, NOTCH2, NOTCH2NLA, NPIPB3, NPTX2, NR2C1, NR2F6, NR4A2, NVL, NXN, ODC1,
OSR2, P3H2, PAEP, PARP12, PAX6, PCNA, PCP4, PDGFC, PEG10, PERP, PHACTR2, PHC2, PLAC8, PLCXD1, PLEKHM1, PLXNB2, PPARG, PRKCZ, PRKX, PRR11, PTGS2, PTHLH, PVALB, PXN, PYCARD,
QSOX1, RAB11FIP1, RABEP2, RAP1GAP2, REEP1, RFTN1, RGS16, RND3, RNF128, RNPS1, RPS4Y1, S100A11, S100A4, SCGB1A1, SCNN1A, SDC2, SDC4, SFN, SFTPA2, SFTPB, SGK1, SH3BGRL3, SHB, SHROOM2, SIK1,
SLC20A1, SLC30A1, SLC34A2, SLC38A1, SLC38A2, SLC39A8, SLC75A1, SLCO3A1, SOCS3, SOWAHC, SPON2, SPP1, STAR, STK10, SUV39H1, TACC2, TAP1, TFPI2, TGFB1, TGIF1, THBS2, TIGAR, TIMM13, TIMP1, TIPARP,
TMEM158, TMEM50B, TMX4, TNFRSF10B, TNFRSF1A, TNS3, TOB1, TPSAB1, TPSB2, TSPAN12, TUFT1, UCHL3, UCP2, VAMP8, WFDC1, XYLT1, ZBTB20, ZNF160, ZNF331, ZNF586, ZNF611, ZNF721

Gene set: Rimonabant
